Organism: Homo sapiens
Source: CM4AI KOLF21J CRISPRi Gene Perturbation Atlas, Harmonizome

Up-regulated genes (216):
AANAT, ABCA10, ACVRL1, ADGRG1, ALDH3B2, ALDOB, AMIGO1, AMPD1, ANGPTL5, APOC2, APOD, AQP4, AQP6, ARR3, ATAD3C, ATOH7, AUTS2, B3GNT2, BAIAP2L1, BHLHA9, BPIFC, BSX, BTBD16, C8G, C9orf50,
CACNG1, CCDC198, CCL27, CFAP97D1, CHAD, CHRNA1, CHRNB1, CHTF8, CIMIP2A, CLCF1, CLEC14A, CNGB1, CNNM4, CNR2, CPLANE2, CROCC2, CRYBB2, CTRB1, CTXN3, CYP1A1, CYP4B1, DCAF4L1, DCT, DEFB123, DERPC,
DNAJC1, DOK7, DPP4, DRC5, DUSP26, ENPEP, EXOC1L, EYA4, FBXO32, FCMR, FIBIN, FNDC8, FNDC9, FOSB, FUS, GCGR, GDF7, GH1, GLT1D1, GLYATL1, GNLY, GOLGA8M, GRIN1, GUCY1A1, H3C3,
HES2, HMGCS2, HSFX3, HTRA4, IHO1, INHBB, INSRR, IRGM, IRGQ, IRX1, ISL2, ITGAD, KAZALD1, KCND3, KCNF1, KCNJ15, KCNK7, KCNS1, KDR, KLHDC7A, KLK5, LBX2, LCN2, LOC124906892, LOXL3,
LRRC15, LRRC28, LRRC55, LRRC71, LRRN4CL, LTB4R2, MAB21L1, MAGEA2B, MAGEB2, MAMLD1, MAPKAP1, MC2R, MED20, MEIOSIN, MPI, MUC22, MYF6, MYO1A, NGB, NHERF4, NLRP3, NLRP6, NPHS2, NRAP, NT5E,
NUCB1, NUTM2F, OR13G1, OR2B6, OR52E5, OR56A4, OR6F1, OST4, PAGE4, PCDHA2, PCDHGB2, PCDHGB4, PKD2L1, PLCE1, PLEKHH2, PNMA6F, PPBP, PRAM1, PRG2, PRIM2, PRKD3, RAG1, RASSF6, RFPL2, RIMBP3C,
RPS7, RSPO1, SAXO5, SCN9A, SEL1L2, SERPINA11, SERPINB2, SERPINB5, SGPP2, SH2D6, SHOX, SIRPG, SLC26A1, SLC28A3, SLC38A3, SLC5A1, SLC5A4, SLC5A9, SLC9A3, SMIM43, SMPD1, SPACA5, SPATA9, SPDYE11, SPINT3,
SPRR2A, ST6GAL1, STX5, SULT1A4, SYCE2, SYT16, TAC1, TAS2R3, TAS2R31, TAS2R5, TBC1D28, TBX1, TBX5, TCP11, TLDC2, TM4SF1, TMEM176A, TMEM51, TMEM89, TMIGD1, TMPRSS11A, TMPRSS11F, TNFRSF13B, TTLL2, TUBB8,
TUBB8B, UBR2, UMOD, URAD, UTS2B, VSIG10L2, VTI1B, YPEL4, ZCCHC24, ZFP57, ZNF442, ZNF560, ZNF57, ZNF7, ZNF853, ZXDC

Silenced gene: ZNF784
